POLR1C
Homo sapiens, Harmonizome dataset CM4AI KOLF21J CRISPRi Gene Perturbation Atlas

polymerase (RNA) I polypeptide C, 30kDa. The protein encoded by this gene is a subunit of both RNA polymerase I and RNA polymerase III complexes. The encoded protein is part of the Pol core element. Defects in this gene have been associated with Treacher Collins syndrome (TCS). [provided by RefSeq, Mar 2011] (NCBI Entrez Gene Database, 9533)

Set type: gene perturbation
Association: gene-gene perturbation associations by differential expression of gene A following perturbation of gene B
Measurement: gene expression by RNA-seq

Increased expression (324):
POLQ, FLT3, DYNLT3, PBX4, CRYZL2P-SEC16B, CRACR2A, KLHDC8A, MYORG, MT2A, BET1L, MYRIP, LCN2, ABCC2, MCAM, CDH23, CLBA1, SPDYE2, GABRR2, CA13, ABHD14A, CMTM1, CAT, TLE6, TGFB2, TGFA,
GARIN2, GPR162, SLC46A2, PROKR2, NPR1, BTN3A3, SLC6A1, FAM167B, MAP3K7CL, NIPSNAP3B, MYO7A, NYAP1, ELF4, TAS2R30, ANGPT4, CCDC144A, SYCP1, TSSK3, TSSK6, ZNF780A, COL7A1, SLC3A1, PLEKHG7, UPK3A, STKLD1,
GNL2, MUSK, AKR1C1, PHKG1, DIRAS1, C19orf67, PGAP3, TNIP3, CRYL1, SEPSECS, ESPN, TNFAIP3, C16orf89, SUSD2, B3GALT4, WDR5B, ZNF41, SULT1A2, IL22RA1, PPARGC1A, BTK, TRIM17, TRIM15, GLUD2, PCDHB6,
ECSCR, IPCEF1, KCNB1, PKD1L3, EDEM3, DCDC2, BGLAP, CSMD3, C9orf153, LASP1NB, CPHXL2, TMEM275, FAM241A, GIPC3, LAT, LTB4R2, ADGRG3, BCAN, STX19, GRID1, ANO1, LMNTD1, TMPRSS4, TFF3, WDR64,
GUCY1A1, VEGFD, DORIP1, ZC3H11C, C19orf85, DYNLT2, H2BC26, H3C11, MISFA, H4C13, H2BC14, CHCT1, PLAAT5, ATOSA, KASH5, ACOD1, BBOF1, TMEM190, ARMCX5-GPRASP2, ZNF772, OVOL3, FLT3LG, HAPLN1, HCN2, CATSPER3,
CATSPER4, IDO2, LYSMD2, MEDAG, DSG1, SPDYE18, SERTAD4, WSCD2, OAS3, RUNX3, ARHGEF38, LEKR1, UBE2QL1, PRDM6, CCDC42, MCMDC2, PABPC1L2B, SAMD10, C7, C2, RGS22, GLIPR1L1, ATP2B3, GJD3, ADGRB1,
SEMA3F, CAPN11, FGF18, MAN2A2, SYNM, JAKMIP1, JAK3, KDM4D, NIPAL4, AFAP1L2, COMMD10, MAB21L3, CYS1, GABRR1, EMP1, C1orf94, DRD5, ZNF703, GRIN1, CHRM2, SLC30A10, JPH2, LIMS2, PTGDS, FZD4,
SPATA32, MATN4, NANP, GAL3ST2, SPINK8, GAB3, SOWAHD, IBA57, PCDHGA8, TMEM130, PRPH2, ATP10B, ADGRD2, FCHSD1, MYH7B, DPH1, TRIM3, LOXHD1, KLHL15, RSPH9, U2AF1L4, CXorf58, TTC29, UPK2, LRRC7,
SCUBE3, RRH, MROH9, PCED1A, CNGB3, LRRK1, SFRP5, PROK2, CDRT15L2, TEX12, SVOP, AVIL, SERPINI2, ITGA11, ABCB5, ITGAL, MIXL1, B3GNT4, TPH1, MS4A12, SGMS2, TMEM200C, LGI2, PLK5, FGF9,
LTB4R, LANCL3, MEIOB, CAMSAP3, DIO1, HACD4, GPA33, SPTB, DNAH3, SNAI1, ETV4, HIGD1C, RGS2, RHOV, CAMK1G, DBH, GPR171, TRAM1L1, GLIS1, ITPKB, SYTL3, RPS6KA4, ARRDC3, MTRR, NAT16,
GLRA2, TNS4, SAP25, DNAH6, KCNJ10, PLP2, CASR, PPP1R3C, TBC1D8B, ATP6V1C2, MDM2, CUBN, PABIR3, OTUB2, JAK2, RAB1A, KIFC3, PNPLA7, PHKG2, GSS, FUZ, CDC42EP4, TAS2R4, ZNF883, CEP63,
NOP16, PLCG2, MTSS1, MTRF1, THNSL1, DENND4B, KPNA3, NDUFB4, S100A6, PRKCSH, PRSS16, C1orf116, TAS2R20, TSPAN16, PCDH20, CD163L1, HSD17B1, TSPAN31, TMC4, ZNF816, DUSP15, CRIPTO3, SH3BP4, GAREM2, USP32,
ADAMTS3, ADAM17, COXFA4, SERINC5, GPT2, FAM184A, CA5B, SLC12A7, EXOSC10, MAPK6, ATR, ANKRD16, FIG4, SLC16A5, SNN, UPRT, MFF, PSMB6, HMGXB3, DNAJC3, DNTTIP2, FBXO31, TRPS1, APMAP

Decreased expression (149):
H4C5, STPG2, ZNF782, GALNT14, CKMT2, STOM, NDRG2, TMEM120A, DMAC1, NSUN2, ZZEF1, POLR3C, PHLPP2, FHDC1, CCDC149, LIPT1, TXNIP, PSMD7, BOD1, MRPL35, SLC22A3, ZBTB7A, PAK5, GATB, ZFYVE28,
LANCL2, CNTN1, PARM1, SH3RF2, GPR155, CHD1L, DACH1, ZDHHC1, MYO1F, FAM89B, IGFLR1, MMP25, ATP8B3, FTCD, EPS8L1, SLC16A14, ODAD3, RETREG1, AHNAK2, DUSP3, ELOVL2, SH2D2A, NBPF15, GPSM3, GSTK1,
CYP4V2, TMEM38B, SCYL3, CCDC81, SYNJ1, FSIP1, ATG2A, TIPE3, RTL4, RNF31, TECTA, ADORA1, TEX30, COL5A3, PPP1R17, SMG9, NBPF26, NFKBIE, ANKLE1, DMRTA1, SMIM1, EAF2, MGAT5B, H6PD, LXN,
PSMB9, NRG2, DNAJC14, DOCK8, GNS, R3HCC1, GPRC5C, REST, SLC35D2, LYSMD3, OMA1, BPNT2, FMN2, MFSD2A, JUN, AP5Z1, CBX6, BCL7C, ZNF695, RAP2B, XRCC1, KCTD6, CYB5R4, PKDCC, POFUT4,
JOSD1, DIPK1B, FKBP14, PDCD2L, SRP54, SMUG1, TRMO, GNPDA2, B3GALNT1, PRKCZ, PHF23, PLK4, SERTAD3, MYO1B, ZNF577, BIRC5, CTBP1, METTL23, GRSF1, PPM1G, TMEM127, VPS13D, FNBP1, MOB1A, ZNF519,
ARL10, ERMARD, MED18, MAPRE3, SMARCA2, HHLA1, MUC12, BAK1, ST3GAL5, PEA15, EDEM2, TTC31, ZNF706, FKBP4, COL27A1, CCBE1, SPARC, C11orf58, CSK, WASHC5, TES, PRPF39, RGL1, PSAP
